Organism: Homo sapiens
Source: Harmonizome dataset LINCS L1000 CMAP Signatures of Differentially Expressed Genes for Small Molecules
Set type: small molecule perturbation
Association: gene-small molecule associations by differential expression of gene following small molecule perturbation
Measurement: gene expression by L1000 assay

Increased expression (118):
FOXJ3, MXI1, TFF1, ABHD4, GFUS, MT1G, CCL8, SPATA20, FOSL1, ASCC3, MALT1, LY75, GLS, CXCL13, SOX9, AREG, PECAM1, ARAP2, CCL5, HOPX, TM4SF1, ZMAT3, H3C10, IER5, SLC39A14,
IDS, CXCL8, BIRC2, TFAP2B, CCDC92, IRF8, LTB, RSL1D1, LAMC2, SMAD3, RND3, CDKN1A, APPBP2, PRPF4, ZNF91, TNFRSF10B, FAM30A, DUSP4, AKAP8L, ANKRD10, GBP2, DUSP7, KYNU, BTG1, POSTN,
UCHL1, RALGDS, IL32, CHERP, RNMT, CD52, MAP1LC3B, BMP2, MIR22HG, SAT1, TPD52, TPP1, SCGB2A2, CERS6, KRT17, ADO, SLC1A1, RIOK3, SIDT2, MVP, GADD45A, HCP5, H4C8, MT1X, ACTN1,
TKTL1, H2BC12, RNF11, CHMP1B, TBX3, DDIT4, STOM, SESN1, GATA3, ACSF2, PRR7, SLC7A6, H2AC6, KRT16, DHRS7, MMP7, VCL, CDIPT, MYLK, KRT14, SLC39A6, G0S2, NFKBIA, BIRC3, TAP1,
SLC5A6, ACSL3, FOLR1, FABP4, SLC30A1, YPEL5, SOS1, KRT7, H1-2, GRN, RETREG2, TMEM45A, GCLC, PPME1, SPATA2L, H2BC5, TSC22D3, 1060P11.3

Decreased expression (146):
- TMEM176B (transmembrane protein 176B)
- GPNMB (glycoprotein nmb)
- PDE8A (phosphodiesterase 8A)
- LIG1 (DNA ligase 1)
- PDGFRA (platelet derived growth factor receptor alpha)
- C2CD5 (C2 calcium dependent domain containing 5)
- SKP2 (S-phase kinase associated protein 2)
- MCUB (mitochondrial calcium uniporter dominant negative subunit beta)
- TSPAN8 (tetraspanin 8)
- RYR1 (ryanodine receptor 1)
- MGP (matrix Gla protein)
- SLC27A2 (solute carrier family 27 member 2)
- PXDN (peroxidasin)
- CCNE2 (cyclin E2)
- SPARC (secreted protein acidic and cysteine rich)
- RAD51AP1 (RAD51 associated protein 1)
- CENPM (centromere protein M)
- PBK (PDZ binding kinase)
- S100A6 (S100 calcium binding protein A6)
- BCAT2 (branched chain amino acid transaminase 2)
- TRMT5 (tRNA methyltransferase 5)
- PCLAF (PCNA clamp associated factor)
- MSH2 (mutS homolog 2)
- BDH1 (3-hydroxybutyrate dehydrogenase 1)
- LMNB1 (lamin B1)
- PLAGL1 (PLAG1 like zinc finger 1)
- SIVA1 (SIVA1 apoptosis inducing factor)
- GJA1 (gap junction protein alpha 1)
- PDLIM1 (PDZ and LIM domain 1)
- CALR (calreticulin)
- SPC25 (SPC25 component of NDC80 kinetochore complex)
- MCM5 (minichromosome maintenance complex component 5)
- CILP (cartilage intermediate layer protein)
- HOXB7 (homeobox B7)
- GTPBP8 (GTP binding protein 8)
- PSIP1 (PC4 and SRSF1 interacting protein 1)
- KIF15 (kinesin family member 15)
- LRRC17 (leucine rich repeat containing 17)
- TMEM176A (transmembrane protein 176A)
- RUFY3 (RUN and FYVE domain containing 3)
- HOXC10 (homeobox C10)
- NAV3 (neuron navigator 3)
- CCNA2 (cyclin A2)
- HMGB1 (high mobility group box 1)
- DSCC1 (DNA replication and sister chromatid cohesion 1)
- FEN1 (flap structure-specific endonuclease 1)
- ENPP2 (ectonucleotide pyrophosphatase/phosphodiesterase 2)
- CLEC11A (C-type lectin domain containing 11A)
- HMGB2 (high mobility group box 2)
- PRIM1 (DNA primase subunit 1)
- MAL (mal, T cell differentiation protein (MAL blood group))
- THYN1 (thymocyte nuclear protein 1)
- HSPB8 (heat shock protein family B (small) member 8)
- TMPO (thymopoietin)
- F3 (coagulation factor III, tissue factor)
- SYT1 (synaptotagmin 1)
- THBS2 (thrombospondin 2)
- CDC6 (cell division cycle 6)
- APOC1 (apolipoprotein C1)
- AURKB (aurora kinase B)
- KIF20A (kinesin family member 20A)
- HAL (histidine ammonia-lyase)
- POLE2 (DNA polymerase epsilon 2, accessory subunit)
- ANXA1 (annexin A1)
- HOXB2 (homeobox B2)
- ITM2A (integral membrane protein 2A)
- TOP2A (DNA topoisomerase II alpha)
- STS (steroid sulfatase)
- PAPSS2 (3'-phosphoadenosine 5'-phosphosulfate synthase 2)
- DUT (deoxyuridine triphosphatase)
- H4C3 (H4 clustered histone 3)
- CEP55 (centrosomal protein 55)
- MYBL2 (MYB proto-oncogene like 2)
- PCNA (proliferating cell nuclear antigen)
- YKT6 (YKT6 vesicular SNARE protein)
- VRK1 (VRK serine/threonine kinase 1)
- GINS2 (GINS complex subunit 2)
- C7 (complement C7)
- GTF2A2 (general transcription factor IIA subunit 2)
- TTK (TTK protein kinase)
- FBN1 (fibrillin 1)
- H2AZ2 (H2A.Z variant histone 2)
- NCAPG (non-SMC condensin I complex subunit G)
- MCM4 (minichromosome maintenance complex component 4)
- AEBP1 (AE binding protein 1)
- PSMD11 (proteasome 26S subunit, non-ATPase 11)
- TNFSF10 (TNF superfamily member 10)
- RFC2 (replication factor C subunit 2)
- ITGB3BP (integrin subunit beta 3 binding protein)
- DCN (decorin)
- PNMA8A (PNMA family member 8A)
- GALE (UDP-galactose-4-epimerase)
- ANPEP (alanyl aminopeptidase, membrane)
- TPRKB (TP53RK binding protein)
- DLGAP5 (DLG associated protein 5)
- PLK1 (polo like kinase 1)
- ALDH1A2 (aldehyde dehydrogenase 1 family member A2)
- IDH2 (isocitrate dehydrogenase (NADP(+)) 2)
- NR2F2 (nuclear receptor subfamily 2 group F member 2)
- CENPU (centromere protein U)
- FOXM1 (forkhead box M1)
- APOBEC3B (apolipoprotein B mRNA editing enzyme catalytic subunit 3B)
- PYROXD1 (pyridine nucleotide-disulphide oxidoreductase domain 1)
- ARHGDIB (Rho GDP dissociation inhibitor beta)
- GTSE1 (G2 and S-phase expressed 1)
- ANP32E (acidic nuclear phosphoprotein 32 family member E)
- ESPL1 (extra spindle pole bodies like 1, separase)
- HSPA8 (heat shock protein family A (Hsp70) member 8)
- MATN2 (matrilin 2)
- AKAP12 (A-kinase anchoring protein 12)
- INSIG1 (insulin induced gene 1)
- RAPGEF5 (Rap guanine nucleotide exchange factor 5)
- CIT (citron rho-interacting serine/threonine kinase)
- ZWINT (ZW10 interacting kinetochore protein)
- KRT19 (keratin 19)
- MCM6 (minichromosome maintenance complex component 6)
- DLC1 (DLC1 Rho GTPase activating protein)
- FANCI (FA complementation group I)
- COBL (cordon-bleu WH2 repeat protein)
- NUSAP1 (nucleolar and spindle associated protein 1)
- BIRC5 (baculoviral IAP repeat containing 5)
- TUBB (tubulin beta class I)
- MUC4 (mucin 4, cell surface associated)
- SCGB2A1 (secretoglobin family 2A member 1)
- NCAPH (non-SMC condensin I complex subunit H)
- RHOBTB3 (Rho related BTB domain containing 3)
- KIF14 (kinesin family member 14)
- ECT2 (epithelial cell transforming 2)
- SORL1 (sortilin related receptor 1)
- NIBAN1 (niban apoptosis regulator 1)
- CDK1 (cyclin dependent kinase 1)
- MAD2L1 (mitotic arrest deficient 2 like 1)
- OIP5 (Opa interacting protein 5)
- GLRX (glutaredoxin)
- CFH (complement factor H)
- HPGD (15-hydroxyprostaglandin dehydrogenase)
- STMN1 (stathmin 1)
- GNE (glucosamine (UDP-N-acetyl)-2-epimerase/N-acetylmannosamine kinase)
- RRM2 (ribonucleotide reductase regulatory subunit M2)
- MUC5B (mucin 5B, oligomeric mucus/gel-forming)
- DHFR (dihydrofolate reductase)
- CCNB2 (cyclin B2)
- TMEM47 (transmembrane protein 47)
- KDELR3 (KDEL endoplasmic reticulum protein retention receptor 3)
- PITX1 (paired like homeodomain 1)
- JCHAIN (joining chain of multimeric IgA and IgM)

Gene list: BRD-K37764012_PF-3758309_MCF7_24_h_3.33_um
